Gene set: LJP005 MCF7 3H-erlotinib-0.37
Species: Homo sapiens
Database: Enrichr library LINCS L1000 Chem Pert
Set type: genes differentially expressed after treatment with a drug or compound
Resource: https://clue.io/

Up-regulated or higher (80):
MYL2, ACTA1, PCSK1, HNMT, GABBR2, MYH2, APOD, COQ8A, MYL1, SCG3, SLC38A2, CDH3, SCG2, SLC16A3, TPM3, HSPA8, PTGS1, JAG1, KCTD12, DKK1, MYBPC1, SELENOP, LOC100505650, GRIA2, PLOD2,
NDRG2, PTX3, NFIB, ARHGAP29, SPP1, SYT1, CHGB, TMEM176B, FAM171A1, TSPAN7, S100A7, SH3GL2, EMX2, MEF2C, RPS4Y1, POLG2, INPP1, SLN, MYOT, RCAN2, SERPINA1, ATP2B2, GLUL, PLN, FRZB,
ADH1B, RTN1, PDLIM3, DNAJC6, KLHL41, STMN2, IGFBP5, ENPP2, SNAP25, H1-2, MT1X, MCOLN1, TXNIP, FHL1, NNMT, DLK1, PEA15, NPY1R, PRUNE2, RARRES1, MTSS1, SGCB, SNX10, LDB3, DEPP1,
A2M, PPP1R1A, BEX1, C3, GPX3

Down-regulated or lower (60):
- MME (membrane metalloendopeptidase)
- SATB1 (SATB homeobox 1)
- FAS (Fas cell surface death receptor)
- AKAP13 (A-kinase anchoring protein 13)
- IGFBP2 (insulin like growth factor binding protein 2)
- GPC4 (glypican 4)
- MYLK (myosin light chain kinase)
- DCN (decorin)
- CHN1 (chimerin 1)
- SOBP (sine oculis binding protein homolog)
- EXOSC4 (exosome component 4)
- FBN2 (fibrillin 2)
- TCF21 (transcription factor 21)
- RGS1 (regulator of G protein signaling 1)
- CD55 (CD55 molecule (Cromer blood group))
- SLC1A1 (solute carrier family 1 member 1)
- IGHM (immunoglobulin heavy constant mu)
- AUTS2 (activator of transcription and developmental regulator AUTS2)
- CEACAM6 (CEA cell adhesion molecule 6)
- DDX17 (DEAD-box helicase 17)
- IGFBP6 (insulin like growth factor binding protein 6)
- CHI3L1 (chitinase 3 like 1)
- MATN2 (matrilin 2)
- LHFPL2 (LHFPL tetraspan subfamily member 2)
- EZR (ezrin)
- ANK3 (ankyrin 3)
- SLC39A8 (solute carrier family 39 member 8)
- FOXF1 (forkhead box F1)
- ADRB2 (adrenoceptor beta 2)
- KRT15 (keratin 15)
- HOOK2 (hook microtubule tethering protein 2)
- CCND2 (cyclin D2)
- LYN (LYN proto-oncogene, Src family tyrosine kinase)
- PCM1 (pericentriolar material 1)
- GOLGA8A (golgin A8 family member A)
- TPSAB1 (tryptase alpha/beta 1)
- GZMB (granzyme B)
- IGHD (immunoglobulin heavy constant delta)
- CDA (cytidine deaminase)
- ABLIM1 (actin binding LIM protein 1)
- TSPAN13 (tetraspanin 13)
- GOLGA8B (golgin A8 family member B)
- DPP4 (dipeptidyl peptidase 4)
- KLHL21 (kelch like family member 21)
- IL1RN (interleukin 1 receptor antagonist)
- FGFBP1 (fibroblast growth factor binding protein 1)
- PAN2 (poly(A) specific ribonuclease subunit PAN2)
- TPSB2 (tryptase beta 2)
- ANXA3 (annexin A3)
- CH25H (cholesterol 25-hydroxylase)
- NIBAN1 (niban apoptosis regulator 1)
- NGRN (neugrin, neurite outgrowth associated)
- LRRN3 (leucine rich repeat neuronal 3)
- NEBL (nebulette)
- JCHAIN (joining chain of multimeric IgA and IgM)
- HPGD (15-hydroxyprostaglandin dehydrogenase)
- LAGE3 (L antigen family member 3)
- FST (follistatin)
- EPHA3 (EPH receptor A3)
- GBP1 (guanylate binding protein 1)
